KDR_knockdown_119_GSE27869
Homo sapiens, Enrichr library Kinase Perturbations from GEO

Study: GSE27869
Set type: genes differentially expressed after knockdown, knockout, mutation or overexpression of the named gene
Resource: http://www.ncbi.nlm.nih.gov/geo/

Up-regulated or higher (300):
AAGAB, AAR2, ACP4, ACP6, ADAR, AGPAT4, ALG13, ALG5, ANAPC5, ANKRD11, ARL15, ARL6IP4, ART5, ATG101, ATMIN, ATP5MC3, ATPAF2, BATF3, BLOC1S2, BRD8, BTRC, C11orf24, C1orf115, CACYBP, CAMLG,
CDC42EP4, CDIP1, CDK5RAP1, CEP170B, CERS5, CHKA, CHMP1B, CHPT1, CKAP5, CNIH1, COA1, COG2, COIL, COL18A1, COMMD9, COPZ1, COX10, COX17, COX7A2, CREB1, CREB3L2, CRLF3, CROT, CSNK1E, CTBP1,
CTDSP2, DAP3, DAPK1, DBN1, DBT, DDT, DDX42, DDX50, DDX54, DHX36, DIABLO, DIMT1, DNAJC5, DTD1, DYNLL1, ECHDC1, EEF1AKMT2, EEF1G, EHD3, EIF3D, EIF3H, ENPP4, EP300, EPDR1, EPHA4,
ERV3-2, EWSR1, EYA3, FAM107B, FAM120A, FAM184B, FAM204A, FAM32A, FARP2, FBLIM1, FBXO22, FBXO9, FCF1, FDX1, FGF11, FKBP4, FLAD1, FPGS, FRAT1, FRMD5, GABPA, GAPVD1, GARRE1, GATB, GATC,
GCN1, GDE1, GLO1, GNAS, GOPC, GORASP1, GPANK1, GPRC5B, GPT2, GPX8, GSTK1, GTF2H3, GZMM, HACE1, HAGH, HEBP1, HECTD2, HERC1, HEXIM1, HGF, HLA-DQB2, HLCS, HOXA2, HSBP1, HSPA4,
HSPA8, IGKV2-40, IL4R, ILKAP, IMPG2, INF2, IQCE, KAT8, KATNBL1, KCNS1, KRTCAP2, L2HGDH, LOC389906, LPIN1, LRP5L, LSM1, MAFG, MAP7D3, MAPK9, MAPKAP1, MARCHF6, METAP2, METTL13, METTL5, MICAL3,
MIEN1, MKRN1, MMADHC, MRPL19, MTARC2, MTERF3, MTRF1, MTRF1L, MYNN, NAA20, NAB1, NAGPA, NCBP2AS2, NCK1, NCLN, NDUFA1, NDUFAF1, NELFCD, NFIL3, NFKBIE, NIPAL2, NKRF, NOP58, NR2C2, NSMCE4A,
NTAN1, NUB1, OGDH, OXCT2, PARK7, PCBD1, PDHA1, PDIA3, PEA15, PHC3, PHF10, PIK3C2A, PISD, PLCB2, PLCD3, PNLIPRP1, POLG, POLR1D, POMT1, PSEN1, PSMA2, PSMA5, PTCD3, PUF60, RAB11FIP3,
RAB6B, RAB8A, RAPGEF1, RBM12, RBM45, RDH14, RFC1, RFT1, RFXANK, RGL1, RHEB, RNASEH1, RPL15, RPL39, RPS11, RPS12, RPS24, RPS27, RPS27L, RRM2B, RTP3, RUFY2, SARAF, SCAMP2, SCYL3,
SDF4, SEPTIN7, SETD6, SH3BGRL, SIK2, SIRAL1, SLC12A2, SLC25A17, SLC35B1, SLC35D2, SLC35G2, SLC41A1, SLC6A7, SLC8B1, SMG5, SNHG21, SNRPD1, SNU13, SPCS3, SPP2, SRGN, SRSF9, SSB, SSX2IP, STAR,
STRAP, STX1A, SURF4, SYDE1, SYNCRIP, TBC1D14, TBR1, TDP1, TENT4B, TGS1, TIMM21, TIMM8B, TIPRL, TLE1, TLK2, TM9SF1, TMA7, TMCO4, TMEM11, TMEM185B, TMEM222, TMEM237, TMEM70, TPM3, TRAM2,
TRAPPC3, TRMT112, TSPAN3, TSPEAR, TTI2, TUBE1, TUSC1, UBAP2L, UBL7-DT, UCHL3, UNC5C, UPF1, USP48, UTP18, VBP1, VPS52, WASF3, WSCD1, ZBTB47, ZDHHC7, ZFAND2B, ZMAT2, ZNF395, ZNF502, ZNF672

Down-regulated or lower (300):
ABCG1, ACAD8, ACTR3B, ADPRS, AGA, AGFG2, AIMP1, AKR1C3, ALKBH7, ANKRD55, ANXA2, ARCN1, ARHGDIB, ARL8B, ARMC10, ASXL1, ATF6, ATP6AP1, ATP6V0B, ATP6V1A, B4GALT7, BBOF1, BBS7, BFAR, BMP6,
BRD10, BRD2, BTBD6, C14orf93, CACUL1, CALU, CAPN10-DT, CAPRIN1, CAPZA2, CBFB, CCNY, CDC42, CDYL, CEP43, CEP55, CES2, CFHR5, CFL2, CHAC2, CHFR, CHRNA5, CHST11, CIDEC, CLDN15, CNOT6,
CNOT7, CNOT9, COMMD3, CRELD2, CSNK1D, CSRNP2, CTTNBP2NL, CYP11A1, CYP2B6, DAB2IP, DDX27, DDX28, DENND3, DESI2, DNAJB1, DNAJC16, DNAL1, DNHD1, DTYMK, DYNLT2B, DYRK1A, EMC3, ENTREP3, ERMARD, ESAM,
ESD, ESRP1, ETV4, EXOSC2, FAM149B1, FAM199X, FBH1, FBXO31, FBXW8, FGGY, FHL2, FKBP7, FOSL2, FOXN3, FOXP1, FSHR, GABRG3, GALNT6, GDF9, GEMIN2, GFOD2, GLRX5, GLT8D1, GMPR2, GNB5,
GOT1, GPX7, GTF3A, GYS1, H3-3B, HECTD4, HELLS, HEXB, HMGN3, HMGXB4, HOXA5, HS2ST1, IDNK, IFI27, IKBKE, IMPA1, INPP4B, INTS12, IP6K2, ITGB1BP2, KAT2A, KDELR2, KDR, KLF7, KPNA1,
KPNA4, KRTAP5-9, LARP4B, LCP1, LIPA, LNX2, LOC81691, LPO, LRRC59, MAFF, MAGED2, MAGOHB, MANBAL, MAP3K4, MBTPS1, MCCC2, MCFD2, MED7, METRNL, METTL17, MITF, MPZL1, MRFAP1, MRPL1, MRPL51,
MRPL52, MRPL9, MRPS30, MRRF, MTCH2, MVB12B, NAA16, NAA30, NAE1, NAT9, NCOA4, NDFIP1, NDUFAF3, NKAPD1, NKIRAS2, NLRP4, NPRL2, NUP160, OPA3, OSER1, OXCT1, PAICS, PARP3, PBLD, PCCA,
PCYT1A, PDCD10, PDCD7, PDS5B, PECR, PELO, PEX10, PGR, PHF20, PIGC, PIGF, PLXNA4, POLDIP2, POP1, PPIL3, PPP3CB, PPP3CC, PPP4R1, PPP4R2, PPP6R3, PRKX, PRPF18, PSMA4, PSMA6, PSMB2,
PSMD11, PSMD4, PTRH2, PTTG1IP, PYM1, RAB11A, RAB11FIP2, RALBP1, RALGAPB, RAMP2, RASSF8, RB1CC1, RER1, RETSAT, RGS3, RITA1, RLF, RNASE4, RNF32, RPL10A, RPL18A, RPL26L1, RPL32, RPL39L, RPS14,
RPS6KA5, RRP12, SAMD13, SCML1, SDCBP, SERPINH1, SESN2, SKIC8, SLC25A3, SLC39A9, SLC43A1, SLC4A1AP, SMIM14, SNX25, SP140, SPAG7, SPCS2, SPRING1, SRP14, SRSF10, SRXN1, SS18L1, STEEP1, STMN1, STRIP2,
STX7, SUMO1, TBC1D15, TBC1D23, TBCB, TBPL1, TCTN3, TENM4, THAP4, TIPIN, TM2D2, TMEM120A, TMEM161B, TMEM41B, TMEM53, TMEM59, TMEM87A, TMEM9B, TNF, TNFRSF21, TOGARAM1, TOMM20, TPRKB, TRAPPC4, TRIM27,
TSC1, TSPOAP1, TTC17, TVP23B, UBE2D2, UBE2N, UNC13B, USP19, USP4, UTP6, VIPAS39, VKORC1L1, VPS25, VPS4B, WDR12, YARS1, YTHDF1, ZBTB34, ZDHHC6, ZFAND1, ZFAND2A, ZNF112, ZNF207, ZNF304, ZNF692
